# CPC009 HEPG2 6H-BRD-K00313977-10.0

Organism: Homo sapiens
Source: Enrichr library LINCS L1000 Chem Pert
Set type: genes differentially expressed after treatment with a drug or compound
Resource: https://clue.io/

Up-regulated or higher (77):
ABR ACTG1 ADAMTS7 ADRA1A AICDA AK2 ALDH9A1 ALDOA ANXA2P1 ANXA2P2 AOX1 ARHGAP35 ASGR1 ATF7IP ATP2A3 ATP2B3 ATXN1 BCL6 CA4 CCKBR CD80 CDK16 CDK19 CEP135 CLASP2
CLEC1B CLN5 COCH COX7A2 CUL5 DCAF4 DDB2 DDIT4 DDX27 DNAH3 DRD1 EFCAB11 EI24 EIF1AX EPAS1 FERMT2 FN1 FRS2 FZD8 GAR1 GINS2 GJB3 GUCY1B2 GZMH H2AZ1
H2BC8 HDAC6 IL16 INVS ITIH4 KAZALD1 KCNMA1 KIF5C LMX1B LSM14A MAB21L1 MAT2A NCOA3 NMRK1 NXT1 POLD4 POU3F2 PPIL2 RAB3GAP2 RNF34 SLC25A4 THRA TLL2 TMEM97 TNFAIP8
TUBB6 ZNF287

Down-regulated or lower (55):
- CPNE6 (copine 6)
- BNC2 (basonuclin zinc finger protein 2)
- ANP32A (acidic nuclear phosphoprotein 32 family member A)
- KLHL22 (kelch like family member 22)
- WNT6 (Wnt family member 6)
- PCLAF (PCNA clamp associated factor)
- IGFBP1 (insulin like growth factor binding protein 1)
- PTPN12 (protein tyrosine phosphatase non-receptor type 12)
- PLA2G15 (phospholipase A2 group XV)
- CANX (calnexin)
- HLA-F-AS1 (HLA-F antisense RNA 1)
- LHX1 (LIM homeobox 1)
- CDHR1 (cadherin related family member 1)
- APOOL (apolipoprotein O like)
- EML3 (EMAP like 3)
- ATP6V0E1 (ATPase H+ transporting V0 subunit e1)
- CLN3 (CLN3 lysosomal/endosomal transmembrane protein, battenin)
- CETN3 (centrin 3)
- DOT1L (DOT1 like histone lysine methyltransferase)
- CPA4 (carboxypeptidase A4)
- PKLR (pyruvate kinase L/R)
- UBE3C (ubiquitin protein ligase E3C)
- PTK2B (protein tyrosine kinase 2 beta)
- DPF2 (double PHD fingers 2)
- IGFBP2 (insulin like growth factor binding protein 2)
- CHN2 (chimerin 2)
- DLK2 (delta like non-canonical Notch ligand 2)
- ODAD2 (outer dynein arm docking complex subunit 2)
- TCERG1 (transcription elongation regulator 1)
- TDP2 (tyrosyl-DNA phosphodiesterase 2)
- ICAM3 (intercellular adhesion molecule 3)
- KIF14 (kinesin family member 14)
- CNGB1 (cyclic nucleotide gated channel subunit beta 1)
- CACNB1 (calcium voltage-gated channel auxiliary subunit beta 1)
- IL6ST (interleukin 6 cytokine family signal transducer)
- IGF2R (insulin like growth factor 2 receptor)
- KIAA0753 (KIAA0753)
- EIF2B3 (eukaryotic translation initiation factor 2B subunit gamma)
- CORO1A (coronin 1A)
- CD81 (CD81 molecule)
- CPSF7 (cleavage and polyadenylation specific factor 7)
- CPE (carboxypeptidase E)
- PDIA6 (protein disulfide isomerase family A member 6)
- NUP62 (nucleoporin 62)
- PGRMC1 (progesterone receptor membrane component 1)
- LRP10 (LDL receptor related protein 10)
- CD47 (CD47 molecule)
- STAT1 (signal transducer and activator of transcription 1)
- FPGS (folylpolyglutamate synthase)
- SATB1 (SATB homeobox 1)
- FAM50A (family with sequence similarity 50 member A)
- CELSR1 (cadherin EGF LAG seven-pass G-type receptor 1)
- CYP1A1 (cytochrome P450 family 1 subfamily A member 1)
- ANKRD12 (ankyrin repeat domain 12)
- SLC5A6 (solute carrier family 5 member 6)
